Organism: Homo sapiens
Source: Enrichr library RummaGEO DrugPerturbations 2025
Set type: genes differentially expressed after treatment with a drug or compound
Resource: https://rummageo.com/

Up-regulated or higher (1239):
GINS3, CASP1, CDK4, RBM14-RBM4, ZC3H12D, AARS1, SORL1, SEPHS1, TOPBP1, MAN2B1, VPS4A, ZWILCH, SH3BGRL3, PSMC5, TIMCC, MYBPC2, TANK, RRP36, SNX19, SUPT16H, MFAP1, ATP6V1C1, GM2A, PRPF31, TMEM250,
ZFR, IRF2BP1, THOC6, LRP10, PAF1, BRI3BP, FGD2, KCNQ5, HVCN1, ZSCAN20, PLCG2, EED, NCBP1, USF1, STX18, CTNNBL1, HERC5, TES, UVRAG, MCM4, MS4A7, HDGF, IFI16, NUCKS1, CYBB,
GCNT1, COPB2, RNF144A, ANLN, RRAD, EHD4, CASKIN2, ARIH2, RGS19, PLK4, SMARCA5, RRM2, SESN3, NPLOC4, COPS7A, HNRNPH1, CCT6A, WARS1, ARPC5L, FYN, PMEPA1, HSD17B4, DHFR, GNAZ, SANBR,
NNT, BMS1, BMP2K, PTEN, DIPK1A, AP5M1, ATPSCKMT, LAMP5, ABCF2, PREX1, VAT1L, CLSTN1, PPP4R1, ZFAT, RASSF2, IFT25, VPS72, NAP1L4, RFX5, RHOBTB1, COQ2, EPM2AIP1, SLK, ATMIN, DDX56,
ALKBH5, FARSA, STK39, RIC8A, CREB1, NAA50, STT3A, HNRNPA0, EMC8, ASCC1, ZNF510, NOP14, DPEP2, CD96, FBXL18, BUB1B, TIFA, SH2B2, CD79B, MIA3, HSPA4, EIF2AK3, RBBP7, KIAA0040, RCSD1,
XRCC5, SRSF8, HDAC1, HBS1L, SNRNP48, CCNE1, DBN1, CHCHD3, MFSD6, DNAJC11, DNAJA1, CAMSAP1, PUM3, CNTLN, FUBP1, RUVBL1, PHF19, PIGW, TLR1, SEPTIN11, SART3, BDP1, IRF4, PPP6R3, UGCG,
RAD51C, DCTN1, AP2A1, CHRAC1, DPY19L1, ZNF518B, AHSA1, PELI3, SUZ12, GTF2I, ALCAM, DPF3, ALOX5AP, TRIM38, DNMT1, FMNL3, SRRT, ATP6V0E2, HEATR1, LYRM7, RPS10-NUDT3, NT5DC2, CHD1L, PITPNC1, PSMG1,
CDC37, ELL3, SMC4, GRAP, PCED1B, ARHGEF18, STX7, RPN2, PSMD1, CBX1, MOGAT3, UBE2L6, CLEC16A, B3GALNT2, CNPPD1, GDF11, SH3BP5, RNASE1, RHNO1, EGLN2, CPSF2, RABEP2, WDCP, MARS1, ZYG11B,
LRRCC1, MTHFD1, SF3B3, PNPT1, GTF3C5, EMB, FLII, DONSON, SUSD1, BLM, WASF1, FAM167A, NUP93, FANCM, STARD7, PXDN, KIF15, GFOD1, TUBB, LAS1L, FANCD2, ATG4C, DLGAP5, CIP2A, EIF3B,
SUCLA2, RCC2, CDK14, TONSL, RCBTB1, DHX30, SAMHD1, ZNF736, DPYD, APEX2, PHC2, PSMD4, DBNL, MACROD2, ETF1, S1PR3, DPEP3, CGGBP1, MOB3B, PA2G4, LARS1, KDM1B, ARF3, SLBP, PIK3AP1,
LIMD2, POGK, SPRING1, UBQLN4, ETNK1, SRSF1, TMEM131L, LIG4, COA7, CTCF, DAXX, LRRC58, PSMC3, SLC2A1, AKAP12, DNAJC5, BUB1, NIFK, CENPN, U2AF2, HIP1R, WDR33, PDS5A, PTPRD, SEL1L3,
FBXW8, TIMM21, E2F3, RIMOC1, CD19, BTBD6, AK6, H2BC4, LMNB1, TLR6, SLC12A2, TLR10, MPHOSPH10, SEMA6D, L3MBTL3, DAPP1, S1PR2, PXMP2, VAV1, BRCC3, SLX4IP, DNAJC10, PCK2, NUP205, CAB39,
KBTBD2, SEPHS2, CRISPLD1, APBB2, FAF1, CLEC17A, USP28, PIP5K1B, HSP90B1, BMP3, FBXL17, DENR, QKI, TRIM37, BAZ1B, PENK, ATP2C1, CTSZ, CLSPN, NDC80, POLDIP2, JPT2, SPNS1, UBA6, RPE,
DYNC2I2, HNRNPU, SIK2, ABCD3, ZNF347, SUV39H2, DNAJB11, GNAS, PLEKHO1, CLIC4, BRIP1, CASP8AP2, PATZ1, MTMR1, GSTCD, CCAR1, PPME1, POLR2B, RNF145, LDLRAD4, BLOC1S6, UBR3, MSH6, OSBPL11, IFT57,
WDR5, RITA1, XPR1, AKIRIN1, DIRAS1, EFTUD2, ETS1, VPREB3, OGFRL1, SCPEP1, LARGE1, L3MBTL2, CEP97, GINS1, TUBA1B, DKC1, SLC25A39, EDEM3, TMEM237, PSD3, GRN, MPEG1, MAPKAP1, SOCS4, ZNFX1,
BLK, CD2BP2, FAM111A, PTPN11, HLA-DQB2, PPP3CA, NCAPH2, EPB41, FAIM, SLF1, CHORDC1, MEGF11, GABARAP, POLR3K, UBLCP1, NDC1, PPP1CC, NUDT21, NONO, SLC27A4, MAPK1, VDAC1, SNTB2, TCF19, GLIPR1,
RBM8A, ANXA5, HSP90AB1, STRBP, USP37, FCER2, STK35, MASTL, IVNS1ABP, GPT2, CTTN, AP1B1, ATXN7L3B, SFMBT1, GAPT, ZNF730, ADAR, FAM120A, EXOC2, TDG, CASD1, OXCT1, UBE4B, SLC18B1, PPFIA1,
MICB, RTKN2, TUFM, TIGAR, LRRC59, PHACTR1, PARP1, ERP29, RETREG2, METTL14, MAN1A2, IPO11, DNM1L, CCDC137, POGLUT3, DCPH1, PDIA4, ZNF608, AHCTF1, NLGN4X, GLUL, MAGOHB, ENOX2, TALDO1, HNRNPR,
CHML, SAXO6, PARP9, ICMT, SPG21, RAP2A, LUC7L2, GPS1, NDUFS1, DTX1, BRD7, SLC46A3, DNAJC9, KIFC1, ICAM3, SAE1, ALYREF, SND1, FCGR2B, MMP14, MMS22L, RAD50, MSN, HNRNPM, VCP,
ZBTB18, STMN1, BDH1, MLH1, NTAN1, PLIN4, TARDBP, PRDM10, ROCK1, UHRF1, NUSAP1, MCM7, DDX23, APCDD1, SLC71A2, HNRNPA2B1, ANAPC7, ADD3, E2F8, E2F1, CCDC69, RFC5, DNA2, SYNJ2, RCOR1,
THUMPD1, TERF2IP, NPAT, RBMX, RABGAP1L, BAG5, ECPAS, SAMD1, RANBP2, PIP5K1A, CCNT1, HEATR5B, PPWD1, RUFY1, ATG3, RAB3IP, BEND3, RABGAP1, ZNF48, GABPB2, WDR7, PTPRR, IWS1, SPC24, ZNF428,
DDIT4, IKZF3, HCK, ALDH4A1, FANCE, LONP1, SPECC1L, PICALM, SPIB, KCNK3, PPP5C, HSPA9, NFE2L1, IRF8, TOE1, GALNT1, KLLN, HDAC3, CCDC186, KCNMB4, ZHX2, ZNF672, YARS1, ESYT1, NAA15,
IFI30, SMC6, CLPTM1L, JUP, GTPBP4, N4BP2, ATP6V1A, MPZ, ITGAL, EXO1, ITPKB, MIS18BP1, FAM120AOS, MAGEF1, ACO2, TTI1, ORC3, SLC30A5, TOPORS, KNL1, CHUK, EFNB2, PTPRJ, DHX15, SRPK1,
CSK, AKR1B1, CDC5L, LARS2, SWAP70, FAABTP, HSD17B10, FRMD4B, SENP1, NCAPG2, TPM3, LGALS12, CDC42SE1, LDAH, HLA-DRB3, SETX, ENDOD1, NIN, ACOT7, ASCC3, MDM2, SLC25A15, CYRIA, CAPSL, PTPN18,
CCDC71L, PSMB2, SMIM14, HIF1A, DOK4, RIPOR2, IL6ST, NCAPG, FAM32A, CDK2AP1, MICU1, LIN52, ZMYM4, CDC6, LRRC42, ATP2B1, PRUNE1, TERF2, RBM25, SMC3, RAB11FIP3, ABI1, SIK3, ORMDL3, NASP,
MAX, C9orf40, GTF2A2, TRIM28, SP140, MTDH, MAZ, ZMAT2, LIN54, RAB29, SF3A3, NINJ2, SRMS, PI4K2A, M6PR, ORC6, RANBP1, KIF22, PHACTR2, RNPEP, YWHAB, CYP1A1, MRE11, DUT, BRCA1,
SLC9A7, POLD1, C14orf132, USP1, MAPRE2, CDK2AP2, CDK2, STIL, MTA2, CEMIP2, NCKAP1L, ARHGAP25, RORA, ST6GALNAC4, INTS2, IKZF1, MFSD1, KIF16B, ARAP2, MAGED1, TAOK3, RFC4, DDX39A, HNRNPK, POLA2,
NAB2, WDR82, NUP98, CEP135, IDE, LCMT2, FIGNL1, RFWD3, EHD3, PTMA, VPS35, LPIN2, AP2M1, AKT2, BNIP2, ARPIN-AP3S2, UPF2, ZNF547, KIF20B, SLC7A3, FAM135A, MTA1, HMGB1, RTF2, MIOS,
SNX22, ATAD2, LSG1, IQGAP1, SLITRK6, SMIM29, KCNJ2, MKNK2, PBRM1, PHGDH, CD180, IBTK, KIF5B, TDRD7, IKBKE, SLC19A1, ATP2A3, IKZF2, CDC23, PDAP1, EYA3, DESI2, LBR, RECQL, PSIP1,
HNRNPAB, SQOR, WDR76, AK5, CDCA5, SMC1A, SLC15A4, TPR, POLD4, EIF4B, TP53, GFM1, TRIR, PRICKLE1, TADA2B, TAOK2, TSPAN13, CSNK1G1, FIBP, UPF3B, MTCH2, FCRLA, NUP133, SS18, SCIMP,
CDHR3, MTREX, CDC20, PIK3CA, CD74, CDCA3, SEC62, MCOLN2, ZDHHC14, RBBP8, TFDP1, NCOA3, HAUS8, KLF2, EXOC4, UGGT1, DDX24, CCT3, TRAF7, CBX2, PRPF3, SLC25A19, RCC1, IL21R, ISCU,
SH2D3C, DEPDC1B, TRIP11, MMP12, CCR6, FBXO5, ZNF12, AP3M1, ZCCHC10, LSM14B, DENND2D, STAP1, FAM111B, AMMECR1L, PAQR4, SYT1, GOPC, RBM23, NOM1, RANGAP1, CMTM8, LY75-CD302, ZBTB33, DNAJC7, ZNF682,
STIMATE, KDM2B, H2BC14, PNRC2, SLF2, RALGAPA1, TESK1, RAD51AP1, YWHAH, CEP55, API5, TIAM1, SP100, PM20D2, H2AZ2, UBL4A, INCENP, ACADM, HMGB2, TTPAL, ASF1B, C16orf54, NMT1, FAM120C, SSB,
NUP50, DHX9, OTULIN, PSMD2, PITHD1, TMPO, PIGU, RASGEF1B, TMEM38A, SYT12, NDUFS6, MEA1, RNF19B, CD5, HMGN2, PTAR1, ELAVL1, HYOU1, METTL16, UXT, PAICS, CUL1, ATAD5, PITPNM1, GPAA1,
TIMELESS, TFRC, TMED8, MAST3, CDC25A, TNPO1, XPO6, IPCEF1, TRPM6, ANKRD40, SAFB2, NCBP3, LCN10, SERBP1, IARS1, TEDC1, LARP4, STIM2, ACTR1A, GAS1, DDX46, CLINT1, TAX1BP1, ARFGEF2, PTGER4,
ABCB10, SCN3A, TMEM184C, GNG7, CDC7, HMX3, LPGAT1, IL4R, STK40, MCM10, ITGB7, TSR1, NELFCD, WDR44, PPM1G, WDR77, SPAG1, CPNE1, L3MBTL4, SYMPK, NBR1, SLAMF1, SLC35D1, POLD3, SELENOI,
TRIB2, TBC1D5, GBA1, STXBP3, STIP1, ZNF367, UNG, PAG1, CS, HTATSF1, RASAL1, YWHAG, SNX2, IFT70A, PSMD11, RNGTT, ELP4, MKRN1, RABEP1, HRK, CPOX, S1PR1, TUNAR, BOP1, MYBL2,
NT5E, ETS2, TCL1A, CCNF, PEBP1, PTBP1, TXNL4A, SLC43A2, ARMC8, YKT6, EIF4G2, PSMD3, SKIC3, LFNG, SHCBP1, INTS8, ANXA6, DHRS4L2, KIFBP, CWC22, GMNN, TCEAL8, NPY, CLPB, CTR9,
JAZF1, PRKCB, PALB2, SLFN11, RB1, SNRPD3, PPP2CA, ALDH16A1, HNRNPF, TAF5, HDGFL3, FANCB, FIG4, POLA1, NUP107, DOCK11, BANK1, RGS2, TUBB3, TOMM34, MAP3K1, VPS45, MCCC1, CHAF1A, TK1,
SEC22C, CRMP1, SPDL1, UBE2A, TYW2, LAMP1, APPL1, RNF20, PTPN6, ATP6V0D1, POLD2, TP53BP1, DHX8, GLRX2, MGAT5, CSTF3, RPL23, STK38, SH3KBP1, SDHA, DCLRE1B, PAIP2, WIPI2, FBXO21, ERGIC1,
ARHGAP9, CEP78, DDIAS, CLCN4, KPNB1, TASL, HSPH1, HECTD1, SEC13, MGA, RAD51, CANX, URB2, CAND1, ERI1, PSMC4, ENC1, MOB1A, CDK8, SEPSECS, UBR1, PDXDC1, ZNF771, STRADB, UBR2,
HMGN1, CDK9, DDIT4L, LYL1, WEE1, DDB1, ZNF287, WAPL, CHD4, CCNE2, CDC45, USP5, PHF20L1, HEATR3, PHF14, TSPAN3, PDHA1, PPM1K, MAD1L1, PGAM5, PRMT5, MEX3D, APH1A, PRKAR1A, DOP1B,
NFYC, NEDD1, IFNLR1, WDR48, SGTA, PRPF40A, SSX2IP, PHF23, ZWINT, CSTA, HAT1, CD53, IL7R, RFC3, PPY, NAB1, MTHFD1L, AQR, DOCK2, SPSB1, RMI2, SNAP23, E2F7, MELK, MANEAL,
CYB561A3, DDX52, TLN2, CD81, ASPH, CHEK1, KANK2, DEGS1, PDRG1, DSCC1, GPRIN1, PSME3IP1, BLTP2, CMTM7, HAAO, KLHL5, CD1E, GLDC, EML4, FAM107B, FLAD1, SUSD6, UNC93B1, KCTD17, IDH2,
RCAN3, NR2F6, TBCK, KMO, YME1L1, ANKRD44, ZNF562, PRKACB, PANK1, AP3D1, NCAPH, DLGAP3, EXOC5, MCM3, TMEM106C, PGBD1, TOP3A, SLC39A11, CEP19, HNRNPH2, HNRNPL, SBF2, RAB3GAP1, TOP2A, ADAM19,
MSL3, FUT7, DAB2IP, SLAMF6, PIK3R1, CD72, CSNK2B, FKBP3, SF3B1, RAB33B, E2F2, SET, SEC22B, HSPA8, DTL, ZIK1, TFIP11, TLE1, BTK, FEN1, ANKRD26, DHFR2, HLCS, INTS5, SFTPA2,
FUCA1, PRKAR1B, CPLANE1, LONP2, SYNE3, LYN, STOX1, FKBP4, MS4A1, VNN2, PLEKHA2, NCOA5, PARN, GDNF, GNAI2, FBXL4, ZSCAN12, SYAP1, CD84, PRL, BAZ1A, SNX29, RBL1, DIS3, CTPS1,
PPM1B, HTR3A, SERPINA2, OSTM1, MCM5, RBM17, ZNF33A, AAGAB, MPC1, UST, MED4, FAM53B, SEMA4A, CLASP2, DEK, NOP56, SLC25A24, SUDS3, DNAJB6, CGNL1, WDHD1, HACD2, RNF2, RBBP5, FAM89B,
CDCA7L, BBX, PARP14, SLC2A6, COMMD4, KLHL42, RRM1, ESCO2, DAZAP1, MSH2, NEK4, OGDH, AP1S2, AMMECR1, BCL7B, SSRP1, SLC25A21, ELOVL1, NSF, CENPO, WDR91, LMBRD2, TAF9B, SCRN3, MIER3,
SAP30L, PYCR2, KIF4A, FANCG, HDHD2, LDLR, NUP188, LRRK2, NUDT5, ARHGEF11, RABIF, ENTPD7, MAP3K7, PAFAH1B1

Down-regulated or lower (769):
CDPF1, PDPK1, EPHB4, ADAM8, MYLIP, MEIS1, USP43, GSTP1, EPHB3, DARS1, SPINK2, GAB2, ACSL1, ZNF141, CAPN2, OSR2, FHIP2A, ZFYVE9, ZNF101, ATF3, DNAJC1, AUTS2, TNFRSF10B, RCBTB2, EXTL3,
PRKCSH, TTYH2, ATL1, LETMD1, COL19A1, UTS2R, NOL3, EEF1AKMT2, LIMA1, FBXO9, HBEGF, ZC3H12C, ZNF337, MDK, BNIP3, ZFHX3, C2CD2, TTC38, YPEL2, RGS12, WLS, TMEM135, SLC25A36, YBX3, MYCBP2,
CSRNP1, ZNF395, DALRD3, SCD, TRPM2, ACP6, IAH1, ANXA2R, ESYT2, ROPN1L, KBTBD11, MYC, MARCHF7, GRIN2B, VPS36, SLC66A3, DET1, PTGS1, GPR82, CEBPZOS, GRK2, NPM2, FAM228B, GATAD1, COL5A1,
BTN2A2, TSC22D3, HMGCS1, TRAF3IP2, TMEM134, PFKFB4, CCL5, SPRED1, PCDH10, MYADM, NXN, ENPP1, C20orf204, FAH, TRIP6, PTPRN2, KDM4C, PPP3CC, SLIT3, IGSF6, TRPC5OS, TEX30, FAM8A1, ACADS, AP1S3,
SLC45A4, RIOX2, PPARA, SATB1, PELI2, NRIP1, HOXA6, APOL1, RPAIN, CTPS2, ARRDC4, RDX, AZIN2, SNAI1, AIF1, ALDOC, TXNIP, LRRC23, TRAPPC6A, PRKAB2, AACS, AGBL2, CD46, RAB17, MYO18B,
SRSF6, AGRN, CCNL1, CD99, RGS1, RUFY4, ADAM9, DUSP2, PDE7A, MMRN2, SLC16A5, SENP6, SPON2, IRGM, STARD4, MPZL2, PCBD1, RUSF1, CPNE7, WDR74, CARD19, SMIM3, DPH1, PIK3IP1, FYCO1,
HLA-A, GOLGA8R, FLNB, REM2, ADAMTSL2, SPRY4, LDLR, GTF2IRD2B, HSPA1B, FNBP1, ZC3H6, PPP1R3B, METTL22, HOPX, CYP51A1, VEGFA, GBP2, SLFN5, DOCK5, MT1E, ZC3HAV1L, CSPG4, CALCOCO2, PLTP, GRM4,
IFNAR2, EEF1AKMT3, SLC2A3, SLC8A3, ANTXR2, FGD5, CYB5R3, DOCK10, SLC7A14, SLC8B1, HOXA7, PDE4D, TPM2, AMZ1, SPART, BST2, RAG2, ZNF83, CFAP77, TRIM16, HSPA5, BTN3A1, DEPTOR, LARP1B, SLC60A1,
MMP24, NUDT4, BTN3A2, HOXA10, TTC32, INCA1, NTNG2, APOL3, F2R, QTGAL, SQSTM1, CNTNAP1, INSIG1, SIGLEC12, GRID1, DEPP1, LZTFL1, F7, SLFN12L, PLXNC1, SEMA4C, ICA1, P3H4, KLF6, KREMEN1,
C12orf76, NOXA1, ZNF534, SARDH, PRR36, FOSB, ERMP1, SPTLC3, HEXIM1, KIZ, NPTX1, KDM6B, APOBR, PNMA8C, PKN3, PARVB, RESF1, TRIO, CD44, ZNF274, MND1, ARHGEF10L, RUBCNL, FARP1, ENTPD6,
BNIP3L, CMKLR2, ENO2, ATP8B4, MMP11, DHCR24, IL3RA, GPR183, BIN1, CDHR4, ARL4C, CUX2, PRKCH, MTCL1, PKDREJ, KICS2, ARMCX4, SLC16A10, IFIT2, AKAP7, STRA6, CFAP97D2, PMM2, BBIP1, CDK17,
CCNB1IP1, VPS26B, TYW5, FUCA2, HMGCR, CD40, DDHD2, SPATA9, SERINC1, MAP3K20, FBXL5, HSPA1A, CRTAC1, ZNF805, ZCCHC7, DDHD1, FAM24B, KCNQ4, RNASEH2A, SKIDA1, PELI1, ADA, RFESD, TTC19, PAIP2B,
ZNF267, DCTN4, CENPV, IER2, TCF7L2, CHPT1, FOXP1, ENO1, IFITM10, SLC19A3, ZNF718, GZMA, RHOBTB3, RNF227, SORD, COMMD3-BMI1, CABLES1, FDFT1, TSNARE1, LGALS3BP, SH3YL1, TSPAN9, RNF125, KIF3C, SERPINB6,
STING1, CD68, MECOM, PLA2G2C, ACVR2B, ERG, GMNN, MYO15B, GPR150, SLC67A1, MYO6, ADM, P4HTM, ZNF558, CAMK2D, COL18A1, CAPN5, ADGRE5, GLB1L, GNAQ, REXO5, ATP8B3, GADD45B, GCC2, PARVG,
SOX4, GSTM4, HIC1, ZNF548, ZNF521, ZNF485, TNFRSF11A, COL4A3, C1GALT1, LRRC8B, INAVA, CPEB2, NKG7, SPRED2, FKBP10, OBSCN, NECTIN2, HLX, RUNX2, AFF1, ZNF449, ZNF529, ANKMY2, KLB, SKAP2,
DDIT3, PCDH9, TCAF2, CCR9, ICAM1, PROM1, SGK1, SPAG6, SORBS3, HSD17B8, ERMN, SLC7A11, BTG3, COQ8A, PDE6G, ACOT2, CCT6B, LPAR6, SAT2, IQGAP2, PIM2, TEC, HLA-DMA, ZNRF1, TBC1D4,
ZBTB10, GOLGA8O, RAB40B, TOP1MT, HILPDA, PLPPR3, TIMP2, MYH11, ARHGEF25, MAP4K5, SLC37A1, SRSF5, SLPI, ORM2, MLLT10, FOS, ZFAND2A, CFAP119, TMEM45A, GIT2, ZAP70, SECISBP2L, MLPH, P4HA1, LRRC4B,
MBOAT1, GOLGA8N, JUN, ITGB5, PHIP, CLN5, DRAM2, TRMT10B, HSPB1, ACSS2, HOXC4, TRABD2A, ISM1, TNFRSF1B, NGFR, DENND6B, TNF, NLRP1, RBPJ, SAMSN1, IGF2BP2, NSMF, ITGB8, BCAR3, LRG1,
TGFB1I1, GSTM2, PLEKHG3, SQLE, SCAF11, DNMT3A, MEF2C, ZDHHC9, GOLGA8A, SAMD10, TMEM8B, HOXA11, TNFAIP3, KCNA1, REEP3, DOCK6, LMBR1, TEX19, PPP1R15A, PGAP3, SREBF1, GALNT6, NUP210L, PLPP5, MEIS3,
NOL6, CATSPERG, SGSH, ANO6, JMJD1C, NDUFS2, CCN2, NPRL2, NPPC, EVL, ZNF772, BCL2L15, HOMER2, LDLRAD3, ARHGAP22, ERO1B, OR4K17, SLC4A7, GK5, BCAS4, PYGM, NYNRIN, CXorf38, UBXN10, CCL25,
SEC14L2, METTL27, HSPA6, HEXA, IFT172, BBC3, AMZ2, CD33, NOPCHAP1, PIK3R6, HOXA5, FOXO3, DOCK9, SDK2, MTMR10, WDFY1, PPFIA3, APLP2, GYPC, LXN, PTPRE, PBX3, ARID2, ATF5, STAMBP,
SORCS2, CD59, DIPK1B, DERL3, ASMTL, KLF10, ALDH1B1, PCBP4, GPR137B, BAIAP2L1, CERCAM, DHCR7, SORBS2, NDRG1, OR1A1, EML2, GRAMD4, TMEM65, HLA-F, PTGER2, EPAS1, ABLIM1, TMEM120A, ERO1A, RBM43,
PXMP2, MDFIC, CD300A, GALNT2, CCNG1, PAN3, CAMKK1, RFX8, ARHGEF3, NR4A1, MVP, NUCB2, CSF1, CHCHD6, DYSF, TAPT1, SLC43A1, HOXA3, CRYBG1, ADGRD1, LTA, TM9SF3, HIPK3, OLR1, QPRT,
SSH3, CCR1, ARPP21, NEGR1, TNS1, KCNQ1, TNNT3, STAT5B, UMODL1, CD151, WHRN, GOLGA8M, ANKRD28, EIF5, TXNDC5, ORAI3, DNAJC4, CLEC2D, FGFR1, TMEM167B, LRIG1, ANKRD36, PHETA2, CD58, RNF103,
RAB26, TMEM219, DPCD, ULBP3, PPFIA4, FTL, ELOF1, NOTCH1, OR7D4, SRGAP2, ELOVL6, EIPR1, RTN4IP1, SNCB, SLC16A3, POLL, OFD1, NLGN2, TEAD3, PLCG1, FA2H, DCAF4, RTN2, MED13L, S100A10,
TCF12, ADAMTSL3, ZNF470, TNFRSF10A, MAN2C1, GOLGA8K, HSD17B14, PTCH1, NFKBIA, STON1, FDPS, EGR1, XBP1, SHISAL2A, ID2, PTP4A3, TBC1D8, ANKRD40CL, TNFRSF10D, EFEMP2, RHOC, SCARF1, TEKT5, UXS1, ZBP1,
IL32, STAT5A, MCTP2, SCART1, IL1RAP, SP8, GOLGA8S, AIFM3, HLA-DMB, RNF152, CPNE2, CRYBG3, RETREG3, RNF149, DUSP10, APOBEC3H, SLC75A1, CD69, FAM78A, SPATA20, CDK6, PTCH2, GABARAPL1, GPRIN3, CLEC11A,
RNF220, CCDC194, RIN1, CHST11, KLRC4-KLRK1, UBASH3B, ARL11, TBC1D32, KCNE4, BHLHE40, GAS2L3, HTR1F, NFIL3, GBP4, EXOC1, ARMC5, CTBS, FLT3, BAZ2B, CILK1, DCAF16, PRDM8, SUPT3H, SERPINH1, MGAT5B,
LIMS1, OBSL1, BCL2, COL9A2, PRELID2, HOXA2, ENGASE, RPS6KA5, CTSO, ABHD15, SH3TC1, SYK, KDM5B, SERINC5, TSPAN31, ALS2CL, EVI2B, SECISBP2, OSBPL3, ERCC5, EIF1, TPST2, MSMO1, ZNF26, MTSS2,
IZUMO4, ZMYND11, RAG1, ERN1, TRAF5, RNASET2, HOXA9, ZSCAN32, MNMIP1, ANO7, ARMCX5, SCRN2, OGFOD3, RAB37, MRI1, FKBP11, ZNF195, EFNA3, COMMD3, SLC6A8, PLCH1, DHX58, LGALS1, LGMN, HPS4,
KIRREL2, ZDBF2, TERT, PCBP3, ENAH, WDR45B, PLEKHA5, GPC6, ANGPTL6, PER1, APOL6, FUS, PPCS, GALNT15, AGBL4, TMEM107, GSDME, DUSP16, SMIM24

Gene list: GSE94849 1 V 2 PINOMETOSTAT HUMAN
Study: GSE94849
